CPC018 MCF7 24H-d-64131-10.0
Homo sapiens, Enrichr library LINCS L1000 Chem Pert

Set type: genes differentially expressed after treatment with a drug or compound
Resource: https://clue.io/

Up-regulated or higher (88):
- ABCC5 (ATP binding cassette subfamily C member 5)
- ABCC6 (ATP binding cassette subfamily C member 6)
- ABHD6 (abhydrolase domain containing 6, acylglycerol lipase)
- ACAA2 (acetyl-CoA acyltransferase 2)
- ACSBG1 (acyl-CoA synthetase bubblegum family member 1)
- ADA (adenosine deaminase)
- ADAM17 (ADAM metallopeptidase domain 17)
- ADRA1A (adrenoceptor alpha 1A)
- AIRE (autoimmune regulator)
- ALG12 (ALG12 alpha-1,6-mannosyltransferase)
- APOC1 (apolipoprotein C1)
- AQP7 (aquaporin 7)
- ARF4 (ARF GTPase 4)
- ARHGAP25 (Rho GTPase activating protein 25)
- ASAP2 (ArfGAP with SH3 domain, ankyrin repeat and PH domain 2)
- ASMTL (acetylserotonin O-methyltransferase like)
- ATP2B3 (ATPase plasma membrane Ca2+ transporting 3)
- ATRAID (all-trans retinoic acid induced differentiation factor)
- BAHCC1 (BAH domain and coiled-coil containing 1)
- BAIAP2 (BAR/IMD domain containing adaptor protein 2)
- BCKDHB (branched chain keto acid dehydrogenase E1 subunit beta)
- BCLAF1 (BCL2 associated transcription factor 1)
- CARS2 (cysteinyl-tRNA synthetase 2, mitochondrial)
- CCL19 (C-C motif chemokine ligand 19)
- CCND2 (cyclin D2)
- CDC42EP4 (CDC42 effector protein 4)
- CDK10 (cyclin dependent kinase 10)
- CHRNA4 (cholinergic receptor nicotinic alpha 4 subunit)
- COL4A3 (collagen type IV alpha 3 chain)
- COMMD8 (COMM domain containing 8)
- COPZ1 (coat protein complex I subunit zeta 1)
- CPOX (coproporphyrinogen oxidase)
- CREBL2 (cAMP responsive element binding protein like 2)
- CUL9 (cullin 9)
- CYP2R1 (cytochrome P450 family 2 subfamily R member 1)
- CYP39A1 (cytochrome P450 family 39 subfamily A member 1)
- CYP51A1 (cytochrome P450 family 51 subfamily A member 1)
- DAPK1 (death associated protein kinase 1)
- DECR2 (2,4-dienoyl-CoA reductase 2)
- DTX2 (deltex E3 ubiquitin ligase 2)
- ECEL1 (endothelin converting enzyme like 1)
- EFCAB11 (EF-hand calcium binding domain 11)
- EZR (ezrin)
- H2BC8 (H2B clustered histone 8)
- HAB1
- HNRNPDL (heterogeneous nuclear ribonucleoprotein D like)
- HOMER2 (homer scaffold protein 2)
- HTR5A (5-hydroxytryptamine receptor 5A)
- IFNW1 (interferon omega 1)
- IL16 (interleukin 16)
- IMPG1 (interphotoreceptor matrix proteoglycan 1)
- ISG20 (interferon stimulated exonuclease gene 20)
- ITGB2 (integrin subunit beta 2)
- KCNJ9 (potassium inwardly rectifying channel subfamily J member 9)
- KDM6A (lysine demethylase 6A)
- KLK2 (kallikrein related peptidase 2)
- L1CAM (L1 cell adhesion molecule)
- LAMB4 (laminin subunit beta 4)
- LOC145678
- LRTM1 (leucine rich repeat transmembrane protein 1)
- LSM5 (LSM5 homolog, U6 small nuclear RNA and mRNA degradation associated)
- LSM7 (LSM7 homolog, U6 small nuclear RNA and mRNA degradation associated)
- MEAK7 (MTOR associated protein MEAK7)
- MEIS3P1 (Meis homeobox 3 pseudogene 1)
- MTCL2 (microtubule crosslinking factor 2)
- MTMR7 (myotubularin related protein 7)
- NOX1 (NADPH oxidase 1)
- NRXN2 (neurexin 2)
- NTS (neurotensin)
- NUP98 (nucleoporin 98 and 96 precursor)
- OGFOD1 (2-oxoglutarate and iron dependent oxygenase domain containing 1)
- OPRM1 (opioid receptor mu 1)
- PDE4A (phosphodiesterase 4A)
- PDK3 (pyruvate dehydrogenase kinase 3)
- PHKA1 (phosphorylase kinase regulatory subunit alpha 1)
- PIGB (phosphatidylinositol glycan anchor biosynthesis class B)
- RFC2 (replication factor C subunit 2)
- RREB1 (ras responsive element binding protein 1)
- SEC63 (SEC63 protein translocation regulator)
- SLC26A1 (solute carrier family 26 member 1)
- TAFAZZIN (tafazzin, phospholipid-lysophospholipid transacylase)
- TBC1D1 (TBC1 domain family member 1)
- TCF3 (transcription factor 3)
- TMT1A (thiol methyltransferase 1A)
- TSKU (tsukushi, small leucine rich proteoglycan)
- WASHC4 (WASH complex subunit 4)
- XRCC4 (X-ray repair cross complementing 4)
- ZNF287 (zinc finger protein 287)

Down-regulated or lower (85):
ABCC2, ACTB, ADAMTS7, AKAP13, ALDH18A1, ALDOC, ANXA3, AP3B1, ARID3B, ARIH2, ARRB2, ARTN, ATP2A3, ATXN7L1, AZGP1, BBLN, BLK, BMP2K, BRCA2, CALCRL, CALU, CAPN3, CASKIN2, CCDC92, CCL5,
CD3G, CD4, CD58, CD7, CDK4, CDT1, CENPN, CES3, CIB2, CLEC5A, CLTC, COMT, CREBZF, CTRL, CYLC1, DDX27, DGCR8, DHRS12, DHX9, DUSP3, EGFR, ERC2-IT1, ERG, ESR1, EZH1,
FLJ42627, FMO2, FOLH1, GM2A, GTF2A2, HDGFL3, IL1R2, IQGAP1, KIF14, KIF15, LAGE3, LRRC41, LSR, MNAT1, MTCL1, MYDGF, MYL9, NRSN2, OPTN, PGGHG, PMS2P1, PTPRK, RAB27A, RALA, RHOV,
SYNE2, SYPL1, TM9SF3, TMEM267, TOPBP1, TP53BP1, WIPI1, ZBTB3, ZNF451, ZNF813
